# SLC8A1

Organism: Homo sapiens
Source: Harmonizome dataset LINCS L1000 CMAP CRISPR Knockout Consensus Signatures
Set type: gene perturbation
Association: gene-gene associations by differential expression of gene A following perturbation of gene B
Measurement: gene expression by L1000 assay

solute carrier family 8 (sodium/calcium exchanger), member 1. In cardiac myocytes, Ca(2+) concentrations alternate between high levels during contraction and low levels during relaxation. The increase in Ca(2+) concentration during contraction is primarily due to release of Ca(2+) from intracellular stores. However, some Ca(2+) also enters the cell through the sarcolemma (plasma membrane). During relaxation, Ca(2+) is sequestered within the intracellular stores. To prevent overloading of intracellular stores, the Ca(2+) that entered across the sarcolemma must be extruded from the cell. The Na(+)-Ca(2+) exchanger is the primary mechanism by which the Ca(2+) is extruded from the cell during relaxation. In the heart, the exchanger may play a key role in digitalis action. The exchanger is the dominant mechanism in returning the cardiac myocyte to its resting state following excitation.[supplied by OMIM, Apr 2004] (NCBI Entrez Gene Database, 6546)

Increased expression (250):
ALCAM, AQP3, TACSTD2, DNAJA3, IGFBP2, LMO2, LAMP3, TCTA, LSM5, MAP7, IFI27, NEBL, CXCL14, SPARC, MSLN, KLK10, ABLIM1, OXTR, BBOX1, UGT2B28, AQP1, CEACAM5, ADD3, DKK1, ADI1,
IMPDH2, RRAGA, SERPINB5, ZNF185, TFF1, HOPX, LAMP5, GUSBP3, GNAS, PTPRN2, S100P, SGK1, HEY1, KANK1, HBB, TRIM29, TRIM14, ANXA3, ADAT1, C7, LGALS3BP, FCN3, MYOF, CD93, MBOAT2,
EPRS1, NPIPB3, CHMP2A, SORL1, RNASET2, SERPINA1, CFI, MARCKS, FBP1, CLEC11A, NRN1, COLEC11, BFAR, ID4, AUTS2, PPA1, SELL, S100A12, SH3YL1, OAS3, DAXX, PDLIM2, TSPAN3, GLDC, HSPB1,
NR2F2, CEACAM6, LRRC37A3, KRT18, LY75, ANOS1, PODXL, TRIM44, PIGP, EIF2S3, CXADR, SMAGP, OPHN1, DSG3, ZMAT3, NOLC1, SCD5, EIF3I, PABPC4, FAR2, PITX3, PDIA3, RBMS1, BEX1, ATP5PD,
TFAP2C, SMARCD2, FOLR1, ITPRID2, SORD, ZW10, PEBP1, BAZ1A, WEE1, ECM1, CSRP2, ZNF160, ALDH5A1, IFIT3, GSTP1, RAPGEF5, COBL, TMT1A, MBD2, RBM34, SEMA5A, TCF7, LRP4, BAMBI, FABP7,
PLIN2, BMP7, GNAQ, TRIM22, PNMA2, CA2, QPCT, SLPI, HSPA1A, PEG3, NME4, VWF, CRK, GOLGA8H, EMX2, PXDN, CDH2, LY6E, SLC6A14, SLC17A3, TMEM243, TCTN1, SLC39A8, RFC2, SPRR3,
MGLL, HSPD1, STOM, ARG1, ATP8B1, SP110, CYP1A2, LASP1, TBC1D4, DDB2, MTHFD1, GTF2H3, CYP4B1, PLK1, HSDL2, ELF5, DDR2, VCL, CX3CR1, NFIB, CRABP2, U2AF1, KLK7, ASAP1, KLF4,
ZNF721, TARBP1, EHD3, ADAM12, LAMA3, EMP2, CARHSP1, SLC25A6, PIK3C2B, SMC1A, PHLDA1, CHEK1, CA12, ZNF652, KCNJ16, UBE2G2, DAAM1, HMOX2, OXA1L, KCNJ15, CCNG1, ANXA6, ABHD18, JPT1, BRCA1,
MYO1C, MFAP3L, CEMIP, NHP2, GATD3, TRMT2B, AHCY, DDX21, SPRED2, SLC2A10, PHC3, BHMT, MALL, COX5A, OAS1, MCL1, CDH6, SLIRP, ENPEP, PLPBP, ASF1B, MME, IFI16, ZNF512B, KARS1,
ADCY3, KIF3B, RASIP1, HOXC6, RPS27L, SERPINE2, BAG1, AHNAK, ELOB, RMND1, CXCL12, GALNT6, TOMM20, TLE4, PAPSS2, NDUFB1, RANBP6, DOK5, STK17A, GTF2H5, BST2, IPO7, SASH1, ETFB, NDUFC1

Decreased expression (248):
CHAC1, ASNS, HLA-DQA1, CD9, FBLN1, REG1A, CYP1B1, TPSAB1, AMDHD2, AKAP8, JCHAIN, FGL2, CCL2, COL4A5, EREG, PLN, GNA11, NVL, DES, ASPN, NFKBIE, PMP22, PPP1R1A, GREM1, G0S2,
IL10RA, FKBP11, SGMS1, CCL8, TNFRSF17, SERPINF1, CTSZ, ARFGAP3, SNX7, POSTN, IPO13, CNN1, SLC38A1, RAMP1, MEIS2, PTP4A3, APOD, CCL4, PLAU, TIMM22, KRT19, CTH, DEGS1, DOCK4, SYNE3,
GZMH, CNPY3, ACTG2, CREB1, NAMPT, TYMP, BAG2, FNDC3A, ADAMDEC1, PDE4DIP, VTCN1, DDIT3, CYTH1, TSPAN15, SORBS1, XCL1, ASPH, COMP, CCN3, PTGER3, CSGALNACT1, DSE, CD2, CD8A, LYN,
SPINK1, FAM117A, SMTN, CRY1, MARS1, KCTD5, WTAP, TCEAL9, F13A1, YBX3, SLAMF7, FCGR2B, PTN, UAP1, TGFBI, TMC5, DMPK, FADS3, SMAD7, COL15A1, TARS1, CCL20, CLCN4, FPR3, DPT,
TES, ZBTB18, ZEB1, IL7, TMPRSS4, H2AZ2, CHP1, LMOD1, PMM2, PLA2G2A, GZMB, HMGB1, CBX6, CCL13, PLOD2, BPGM, NCKAP1, ANKRD10, PAK1IP1, SH3TC1, AKR1C2, ELN, BRD4, IFNG, EFHC2,
EVI5, GPX3, MTA1, SDHAF3, TARDBP, APOBEC3G, GCLC, REG3A, ATF4, LPAR6, REG1B, PFN2, CRLF1, CFD, RORA, DNAJB9, HSPG2, CXCL9, AKR1B1, NIT1, SOAT1, ARPP19, TRIB3, GZMA, HIC2,
THAP7, NCAM1, ALDH2, CGRRF1, PRKAR2B, TCEAL2, TUBB2A, PDLIM4, ADAM9, LIPF, CCND2, CNN3, LSR, FRS2, TFAM, SFRP4, RPS4Y1, EIF2AK3, RGS20, PDLIM7, ILF2, COQ8A, CCL11, PLD3, CTSK,
SI, JAG1, PPM1B, COL6A2, E2F2, FHOD3, ANGPTL4, CLEC10A, PDLIM3, TIMM44, MINK1, PPP3CB, SVIL, AGR2, TMED7, GLA, MYH2, GULP1, PAFAH1B1, CLGN, ZZEF1, SLC38A6, WASL, RADX, H1-0,
ARG2, IL2RB, FLNC, LGALS8, EIF1AY, ZNF12, CIDEC, HDAC4, GLS, PENK, TSPOAP1, BRD2, SST, NXN, GOLT1B, MZB1, MARCHF6, ADIPOQ, ATP2B1, SKIC2, BARX1, KDM5D, PSPH, MB, BTG1,
CLEC5A, MYBPC2, HSPB7, DDX39A, SCN3A, PTBP2, RNF19B, CACNA1A, SUPV3L1, KRAS, CXCL11, NELL2, OLFML2B, MAPK6, AP5Z1, PRSS8, RIN2, SIX2, ZNF14, ACTA1, TRAF4, PIK3R1, AKR1B10

Link: https://ncbi.nlm.nih.gov/gene/6546
